BRD-K65160163
Homo sapiens, Harmonizome dataset LINCS L1000 CMAP Chemical Perturbation Consensus Signatures

Set type: small molecule perturbation
Association: gene-small molecule associations by differential expression of gene following small molecule perturbation
Measurement: gene expression by L1000 assay

Increased expression (4):
- ZW10 (zw10 kinetochore protein)
- KCNH2 (potassium voltage-gated channel subfamily H member 2)
- CTC1 (CST telomere replication complex component 1)
- ABCD4 (ATP binding cassette subfamily D member 4)

Decreased expression (7):
RPS6, RPL24, GTF2I, LMAN1, SRP9, EXOC5, RPL36AL
